Gene list: CRCGN017_MCF10A.TP53.M_24H:A19
Species: Homo sapiens
Database: Harmonizome dataset Carcinogenome Chemical Perturbation Carcinogenicity Signatures
Description: dibenzo[a,l]pyrene 97.23 um perturbation at 24 h in MCF10A.TP53.M (Carcinogenome)
Set type: small molecule perturbation
Association: gene-small molecule perturbation associations by differential expression of gene following small molecule perturbation
Measurement: gene expression by L1000 assay

Increased expression (20):
SSBP2 C2CD2 VAV3 ADAM10 SLC25A13 EIF4ENIF1 TGFB3 DPH2 RFNG CRELD2 EIF2B2 DDX54 MMAB ACAA1 DUS1L CGRRF1 MINDY2 PAM16 IGLL1 GSTZ1

Decreased expression (14):
NPDC1, PRPF4, HMG20B, ATF5, ALDH7A1, SORBS3, NANS, NUP93, MRPL18, PIH1D1, RAD51C, SLC31A1, GRN, BDH1
